Gene set: BB-89-GD49_0.01uM
Species: Homo sapiens
Database: Harmonizome dataset NIBR DRUG-seq U2OS MoA Box Gene Expression Profiles
Description: Dose=0.01uM, phosphodiesterase PDE5A Inhibitors targeting PDE6A, PDE6G, PDE6H, PDE5A (Novartis, 5212)
Link: https://pubchem.ncbi.nlm.nih.gov/compound/5212
Set type: drug perturbation
Association: gene-drug perturbation associations by differential expression of gene following drug perturbation
Measurement: gene expression by RNA-seq

Increased expression (7):
CCDC60, CCT7, KIF5B, SEMA4A, RPS16, COL12A1, EIF5AL1

Decreased expression (17):
CCNL2, MCM3, PRKD2, GLRX5, LRIG3, RFXANK, ZNF592, MACF1, ARHGEF11, CYFIP1, GOLGA7, ECSIT, BMERB1, MED16, KIF2A, ZNF358, HDAC1
